Gene list: AB-83-EW00_0.01uM
Species: Homo sapiens
Database: Harmonizome dataset NIBR DRUG-seq U2OS MoA Box Gene Expression Profiles
Description: Dose=0.01uM, 1,3-Dipropyl-7-methylxanthine (Novartis, 161713)
Link: https://pubchem.ncbi.nlm.nih.gov/compound/161713
Set type: drug perturbation
Association: gene-drug perturbation associations by differential expression of gene following drug perturbation
Measurement: gene expression by RNA-seq

Increased expression (22):
- CSNK2B (casein kinase 2 beta)
- RPS15 (ribosomal protein S15)
- TIMM8B (translocase of inner mitochondrial membrane 8 homolog B)
- COX8A (cytochrome c oxidase subunit 8A)
- S100A9 (S100 calcium binding protein A9)
- RPL37A (ribosomal protein L37a)
- ATOX1 (antioxidant 1 copper chaperone)
- LGALS1 (galectin 1)
- NDUFA11 (NADH:ubiquinone oxidoreductase subunit A11)
- EIF5AL1 (eukaryotic translation initiation factor 5A like 1)
- SNRPD2 (small nuclear ribonucleoprotein D2 polypeptide)
- DAD1 (defender against cell death 1)
- GNA13 (G protein subunit alpha 13)
- RPL18A (ribosomal protein L18a)
- RPS5 (ribosomal protein S5)
- PPDPF (pancreatic progenitor cell differentiation and proliferation factor)
- RPL38 (ribosomal protein L38)
- BLVRB (biliverdin reductase B)
- ROMO1 (reactive oxygen species modulator 1)
- CENPM (centromere protein M)
- MFGE8 (milk fat globule EGF and factor V/VIII domain containing)
- AP1S1 (adaptor related protein complex 1 subunit sigma 1)

Decreased expression (6):
TBC1D14, NAB2, CUTA, MIMS1, PRPS2, DGKZ
